Silenced gene: ZNF284
Species: Homo sapiens
Database: CM4AI KOLF21J CRISPRi Gene Perturbation Atlas, Harmonizome

Up-regulated genes (227):
FABP12, BRDT, CTNS, TMC3, TMEM229B, GSTM5, THBD, CXCR2, DNAH6, SPACA7, CALML4, SMIM47, SMIM5, LGALS14, PGBDF, FRMPD2, CEP85L, HAO2, SPDYE6, PRTG, USP26, H3C13, MAP3K7CL, ABCA4, SIX1,
DCLRE1A, C9orf152, TTLL2, HSPA12A, SPDYE13, GRAMD2A, MMP10, EPHX2, IGFL4, PNMA6F, GCNT3, MGAM2, PSMA8, LOC124909439, MYH1, PRB4, HSD11B2, SEMA3C, ALG10B, CD8B, MRPL18, TNFSF14, VIT, TM9SF1, P2RX1,
ZNF439, WNT9B, VCAN, TREX2, OR2L2, CETP, WDR64, KDM4C, USP11, GATA1, STEAP4, SMIM41, NKX2-5, SEPTIN14, BCKDHB, PSCA, DRD1, CBLIF, CFAP45, GBP6, CCL2, MFSD2B, CHRNA6, KRT37, NIPAL4,
USP5, LTB4R2, DPEP2, ABHD1, LGI4, MAGEB17, KCNE2, FGF9, STKLD1, GPR37L1, PLCD4, ABCC3, OR4D9, GNL2, XPNPEP2, MLST8, IQCJ, CEL, WFDC13, PRDM14, NPFF, TMX1, DES, PCDHB14, CFAP53,
TAL2, OLFM4, ZNF648, SNX27, AKR1C8, CHAD, ANXA13, PVRIG, AMOTL2, OR2A42, INIP, WNK4, CEACAM21, GH1, TARM1, TLR8, AKR1B15, MLLT3, ABCG4, PDILT, ADAM29, UBXN10, SH2D6, MEIS1, FANCF,
SRP9, CDH19, IKZF2, SERTM2, MLC1, RASGRP3, LRRC31, WT1, CLDN15, EDN3, SLC5A1, FGFBP1, MAGEA2B, MTSS1, UPB1, UBE2K, OPALIN, LHFPL4, SEC61A1, UGT1A8, GAD1, OAZ3, MUC13, MSI2, IFT52,
POPDC2, SOHLH2, PRG2, ATOH1, ALX4, PCDHGB7, TEX53, ST18, SIGLEC7, PPARA, OBSL1, CSF3R, LOC112694756, SAXO3, NKAPL, CCER2, SH3TC2, METTL13, H1-4, SNTB2, PCDHGB2, PRM1, CLRN2, GSTA1, CCL5,
AKAP3, BCO1, EMP1, LRRC63, GNG5B, RGS8, DEFB131B, KCTD7, ZNF185, PARVG, EDN1, ZNF441, TM9SF2, HBZ, AZIN1, TOX2, AQP10, MUC16, SMLR1, ZSCAN31, DRC7, MCM6, ZFAND5, GAGE10, PIGH,
SMPD3, ADRA1B, SLC30A4, PLA2G2C, CIMIP1, MAFK, SLC22A11, ARL6, CCL25, HNF1B, CLEC2A, SP7, HYAL4, ABHD11, TRPV3, TRIM74, CXorf65, PCDHA7, NSG2, PHOSPHO1, PRSS33, LCNL1, ZNF593OS, SDC4, HK3,
SIX6, RBM8A
